# Dapagliflozin_NCI-H661

Organism: Homo sapiens
Source: Harmonizome dataset Tahoe Therapeutics Tahoe 100M Perturbation Atlas
Set type: drug perturbation
Association: gene-drug perturbation associations by differential expression of gene following drug perturbation
Measurement: gene expression by RNA-seq

Dapagliflozin perturbation in NCI-H661 cell line (Tahoe Therapeutics)

Increased expression (100):
HSP90AB1, TSC22D2, HDAC9, ZNF292, HNRNPA2B1, PEG10, DST, CDC73, RERE, TRPS1, PDGFC, KMT2E, HNRNPU, HSPD1, PABPC1, MKLN1, NPM1, FNDC3B, PRKDC, ADAM9, EEF2, MTF2, ZFAND3, WDR43, DYRK1A,
RYBP, ZEB2, THBS1, SEMA3A, TOP2A, PUM1, EEF1A1, QKI, PGAP1, MATR3, ENAH, RBM33, MARCHF6, YES1, RAPGEF2, RAD21, ZNF608, EPB41L2, EIF4G2, HNRNPH3, PPP1R12A, ACSL3, SEMA3C, CDH10, CXADR,
ELF2, NCKAP1, PDS5B, HNRNPA1, MEMO1, APP, TPM3, POTEF, POLR2B, CENPF, RASAL2, KIF1B, BMPR2, RTN4, STRN3, HNRNPDL, YWHAE, NCOR1, CSDE1, SFPQ, IPO7, TBL1XR1, VAPA, SIK3, TPX2,
RLF, FAM171B, NOLC1, ANXA1, CLTC, NOP58, STAG2, SETD5, MRPS30, TMSB4X, LYPLA1, PCBP2, UTRN, RHEB, SHROOM3, ANLN, ITGB1, TRA2A, LAMC1, PSME4, TBC1D12, SMCHD1, DHX9, RAD23B, JMJD1C

Decreased expression (100):
PTMA TMSB10 VIM GAPDH RPS16 CTNNA2 TPT1 HSP90B1 RPS8 RPL35A B2M RPLP1 ISG15 WSB1 RPL37 ERBB4 RPS19 RPL31 RPL37A RPS6 EIF1 RPS27A RPS12 ZC3HAV1 CNRIP1
PCDH9 RPL9 RPL11 ACTG1 RPS21 CADM2 RPLP2 S100A10 FNDC3A HSPA5 PARD3B RPL19 RPS13 MT2A RPL38 FTL MDK RPS24 CAVIN1 RPL12 RPL34 COL3A1 NEBL RPL23 COL1A2
CEP350 PCLO TBCA RPL28 ANKRD12 PSMA7 GALNTL6 RPS29 IRF2BP2 RIGI RPS3 RPL26 RPS25 RAD51B MYL12B RPL7A AKAP12 NR2F1 RPL27 HCN1 LRRC4C ATF4 MARCKS RPS17 GPC3
GBE1 SLC5A3 FAM177A1 SQSTM1 APOE RPL36A HSPB1 RACK1 RPS27 RPS23 PPDPF COL5A2 ENO1 ERC2 RPS10 SIPA1L3 MAP4K4 TTC28 PNRC1 PKM IFIH1 PGK1 COX4I1 RPLP0 SERF2
